Gene list: Transmembrane Receptors Encoding Genes Enriched In Neurons PMID25186741
Species: Homo sapiens
Database: Enrichr library HDSigDB Human 2021
Study: PMID:25186741
Set type: gene signatures collected for Huntington's disease research
Resource: https://www.hdinhd.org/

Genes (19):
GPC1, GRM2, GABRG2, ROBO2, GRIN1, PTPRN, PTPRN2, STX1B, NPTXR, CALY, CXADR, CNR1, GABRB3, OPCML, KIT, SARM1, GABRA2, GRIA1, CELSR3
